Experiment: MYRF KO MOUSE GSE15303 CREEDSID GENE 2306 DOWN
Species: Mus musculus (genes given as human orthologs)
Database: ChEA3 benchmark signatures
Content: genes that go down after a single transcription factor is knocked out, knocked down or overexpressed (GEO study)

Genes (264):
ACAT2, ADAMTS1, ADAMTS4, ADD1, ADD3, ADO, AGPAT4, ALOX5, AMD1, ANK1, ANKRD13A, ANKS1B, ANXA5, APLP1, APLP2, ARL5A, ARPC1A, ARPC1B, ARPP19, ATP11A, ATP1B3, ATP5MK, ATP5PB, ATP6AP2, ATP8A1,
ATXN7L3B, BACE1, BACH2, BPGM, BUD31, BZW1, CACNB4, CAPN5, CARHSP1, CARMIL1, CCNG1, CCP110, CCT5, CD81, CDH11, CDK18, CEMIP2, CERK, CERS2, CLDN11, CLIC4, CLTC, CMIP, CNKSR3, CNP,
CNTN1, CORO2B, COX7A2, CPOX, CSRP1, CYB5A, DBNDD2, DCT, DDC, DDX3Y, DGAT2, DIP2A, DOCK10, DPYSL2, DPYSL4, DYNC1LI2, DYNLT3, EBP, EFNB3, EHD1, ELAVL3, ELOVL6, ELOVL7, EML1, ENOPH1,
EPHB1, ERMN, FA2H, FABP5, FAM107B, FAM13C, FAM168A, FEZ1, FKBP1A, FMNL2, FOS, FRMD4A, FRMD5, FRMD8, FSCN1, GAB1, GABARAP, GAMT, GATM, GIPC1, GJC2, GLTP, GNB1, GNG12, GPR37,
GRAMD2B, GSN, GSTO1, H2BC13, H2BC4, HS3ST1, HSBP1, HSD17B12, HSD17B7, IARS1, IDH1, IDI1, IL5, IRS1, ITGB8, ITIH3, JUN, KCNJ10, KLHL2, LAP3, LGI3, LGMN, LLGL1, LMTK1, LPAR1,
LRRTM2, MAG, MAL, MAP4K4, MAP7D1, MAPRE1, MARCHF8, MARCKS, MBP, MOB3B, MOBP, MOXD1, MPC1, MRPS33, MYO6, MYRF, NATD1, NFASC, NIPA1, NKAIN2, NPC2, NPM1, NR1I4, NREP, NUDT4,
OPALIN, OSBPL1A, OSTM1, PACS2, PARL, PARVB, PCDH17, PCDH9, PCNA, PCYT2, PDLIM2, PELI1, PHC1, PHLDA1, PHLDA3, PHLPP1, PIK3R3, PKP4, PLCG2, PLCXD2, PLEKHA1, PLEKHG1, PLLP, PLP1, POP4,
PPDPF, PPP1R16B, PRICKLE1, PRKCZ, PROM1, PTGDS, PTMA, PUS7, PYCR2, QDPR, RAB33A, RAP1A, RAP2A, RASGEF1B, RBP1, REEP3, REEP5, RELL1, RETREG1, RNF145, RNF7, RPL23, RPL27A, RPL6, RPS2,
RPS27A, RPS28, RPS29, RPS7, RRAS2, RTN4, RYBP, SAT1, SCRN1, SECISBP2L, SEMA5A, SEMA6A, SEMA6D, SEPTIN4, SERINC3, SGK1, SH3GL3, SH3GLB1, SHISA4, SHROOM2, SIRT2, SLAIN1, SLC12A2, SLC22A23, SMIM15,
SNX17, SNX18, SOX2-OT, SPECC1, SRP19, STK39, STMN1, STMN3, STMN4, STRN, SV2A, SYT11, SYT4, TAFA2, TIMM17A, TMBIM1, TMCC3, TMEFF2, TMEM125, TMEM163, TMEM278, TMSB4X, TNFRSF21, TNS3, TPPP,
TRIM13, TRIM2, TRIM59, TSPAN14, TSPAN2, TSSC4, TUBB4A, TULP4, TXNDC16, UBL3, USP22, VPS35, YPEL2, YWHAQ
